# Cd4 Cd8 Lineage Thymus GSE154670 3

Organism: Mus musculus
Source: Enrichr library RNAseq Automatic GEO Signatures Mouse
Set type: genes differentially expressed between conditions of a GEO RNA-seq study

Up-regulated or higher (250):
Gpr55, Dse, Padi2, Oprm1, Mctp2, Tmem71, Ifit1bl1, Sidt1, Il2rb, Pole2, Ly75, S1pr4, Tspan9, Znrf2, Tanc1, Rarg, Dtx1, Actn2, Gvin-ps2, Appl2, Elovl6, Cyth4, Smpdl3a, Rnf213, Gvin3,
Herc6, Cxcr6, Rcn3, Ugcg, mt-Nd2, Cd160, Pced1b, Samd9l, Hip1r, Fam111a, Entrep3, Cpne1, Gbp9, Trim30c, mt-Nd4, BC094916, Gvin1, Prelid2, Srgn, Zfp318, Usp18, Hid1, Gramd4, Ttc7, Nkg7,
Coro2a, B4galnt1, Tagln2, Dpp4, St3gal6, Vsir, Gm15427, B2m, Dapl1, Cercam, Klf3, Clcf1, Ggt5, Orai3, Ifit3b, Tgtp1, Gvin-ps6, Haspin, Syt11, Ifi203, Sorl1, Ccl5, Cd226, Slamf6, Rapgef4,
Atp8b4, Ncf1, Gpr68, Fam241a, Nod1, Sema4a, Abca1, Oas1a, Il27ra, Cst7, Tpst2, Gprin3, Rflnb, Slc28a2b, 9930111J21Rik1, Ttc39b, Tagap, Pik3cd, Ifi209, Stat4, Igfbp4, Klrd1, Ehd3, Ripor2, Ifit1,
Smad7, Serpini1, Ms4a4b, Neurl3, Lcn4, Dglucy, Ly6c2, Crtam, Sntb1, Nt5e, Tbc1d31, Add3, Esyt1, Cab39l, Abhd15, Ldlrap1, Gvin2, Lax1, Evi2b, Ctsw, B4galt5, Agfg1, Lgals1, B4galt1, Nfam1,
Calhm6, Spn, Pde2a, Ptpn22, Jaml, Lfng, Eomes, Runx3, AB124611, Trpm1, Cracr2a, Cd48, Ehd1, Ipcef1, Ifi213, Mcm6, Itgb7, Tgtp2, Myc, Nol3, Slc35g1, Tdrp, Ms4a2, Emp3, Ms4a6c, H2-DMa,
Itgae, Sell, 9930111J21Rik2, Slc17a9, Ifi208, F2rl1, Arsb, Art2a, Ms4a6b, F2r, Slc12a7, Gbp6, Xdh, Slfn1, Tlr1, Ppp3cc, H2-Q6, Oas3, Ctss, Dennd2d, Adgrg5, Cd8b1, Mndal, Ifi206, Rasa3,
H2-Q5, Selplg, Ccdc102a, Cd96, Kcnc1, Prkch, Cd55, Ppp3ca, Adam19, Crim1, Plac8, Prr7, Ahnak, Smurf2, Peli1, Gm11346, Aqp3, Cd7, Dph5, Xcl1, Stx2, Gm12250, Snai3, Golm1, S1pr1,
Stk10, Arl4c, Tlr7, Abcb1b, Phf11b, Abtb3, Cd72, Gm3055, Rcn1, Itga4, Gria3, Trim30a, Tubb3, Klhdc2, Sgsh, Ift80, Ar, Ifit3, Glipr2, Prf1, Lgals3bp, Cdh23, Klhdc1, Ggt1, Atp1b3,
Adcy7, Pde3b, Dpy19l1, Kif1b, Smpd5, Hvcn1, Galnt2, Klf2, Gm8369, Kcna2, Ostf1, H2-Q7, Ms4a4c, Art2b, Gm12185, Myo1f, Il21r, Exosc6, Gimap3, Gvin4, Cxxc5, Abcb1a, Apol7e, H2-K1

Down-regulated or lower (250):
Actr5 Adam15 Adcy9 Aldh2 Aldh7a1 Anapc2 Anks1 Ap2a2 Hap1 Arap2 Areg Arhgef10 Arhgef17 Arhgef6 Armcx6 Asb2 Atcay Atf6 Axl Bach1 Bambi Bbs9 Bcat2 Bcl2l1 Bpgm
Bzw2 C030005K15Rik C1qc C1qtnf12 Cacna1d Cacnb3 Cap2 Cbarp Ccng2 Ccr6 Cd1d2 Cd24a Cd28 Cd4 Cd40lg Cd81 Cdc42ep4 Cdk5r1 Chdh Chl1 Ckb Clec7a Cnn3 Ccr4 Coq8a
Crem Cry1 Csrnp1 Csrp1 Ctdsp2 Ctdspl Dab2ip Dapk1 Dclk2 Ddx19a Ddx28 Dmwd Dnajc6 Dusp10 Dusp4 Dusp5 Edaradd Eif2ak3 Epb41l4b Ephb6 Ets2 Etv5 Evi5l Extl3 F13a1
Ftl1 Gadd45a Gadd45b Galnt4 Gata3 Gimap9 Glcci1 Gm10241 Gm13835 Gm2223 Gm33707 Gmpr Got1 Gpr132 Gpr146 Gpr153 H1f3 H2-Q2 H2ac25 H2bc27 Hes1 Hey1 Hic2 Hjurp Hmgn3
Igf1r Igsf23 Il12rb1 Il17rb Il2ra Ip6k2 Itga3 Itgb3 Itgb8 Itih5 Itm2a Itpr1 Jak2 Junb Jup Kdm5b Klf10 Klhdc8b Krabd3 Lcmt1 Ldhb Lgmn Lmo4 Lrrc32 Lrrc42
Lzts1 Map4k3 Map4k5 Mapk11 Mapk9 Marcksl1 Mcu Mex3a Mgam Mgrn1 Micu1 Mmp9 Morf4l2 Mpeg1 Mtcl2 Mul1 Mvb12b Mxi1 Myo10 Nav2 Nfkbid Nr4a1 Nr4a3 Nrp1 Osbpl3
P2rx7 Padi3 Patz1 Pbx2 Pde4d Pdzk1ip1 Penk Per1 Pik3c2b Pja1 Pak1 Pld4 Plekha7 Plxnd1 Polg Ppp1r3b Ppt2 Prdx2 Prmt2ip Prnp Ptgir Ptk7 Ptms Ptov1 Ptprf
Pvr Pwwp3a Ranbp6 Rap1gap2 Raph1 Rasgrp4 Rgs12 Rgs2 Rnf216 Rpp25l Runx1 Sall1 Sall2 Satb1 Sbf2 Scrib Sdc4 Sh2d1a Sh3bp2 Sh3bp4 Sik1 Slamf1 Slc16a10 Slc25a25 Slc27a1
Slc35d1 Slc38a3 Slc9a9 Smo Snn Snx18 Sox4 Spty2d1 St3gal2 Stk11 Stk39 Swap70 Sytl2 Tacc2 Tbc1d4 Tgif2 Tiam1 Tmcc3 Tmed2b Tmem154 Tmem35a Tmem64 Tnfrsf4 Tnfsf11 Tox
Traf4 Trav4d-4 Trav4n-4 Trav6n-5 Trbv31 Trbv5 Trib1 Trim13 Trio Trpv6 Tubb2a Tubb2b Ube2e3 Usp44 Vill Xylt2 Zbtb7b Zcchc12 Zfand2a Zfp212 Zfp281 Zfp608 Zfp781b Zfp821 Zfp955a

Study: GSE154670
